# CPC014 VCAP 24H-wortmannin-10.0

Organism: Homo sapiens
Source: Enrichr library LINCS L1000 Chem Pert
Set type: genes differentially expressed after treatment with a drug or compound
Resource: https://clue.io/

Up-regulated or higher (99):
AAGAB AASS ABCC8 ACAA2 ADAM17 ADAMTS8 ADH5 AHCYL2 APIP ATP6V0E1 ATRAID ATXN2L BCL7C BEST2 CA5BP1 CACNB2 CAPN10 CAPRIN1 CCDC144A CCKAR CD40 CDK10 CEP97 CLOCK CNPY3
COCH COPZ1 DIMT1 DNAH6 DPYSL4 DTNA DYNC1LI2 ECEL1 EN2 EPS15 ESYT1 ETAA1 ETV2 FAM234B FOXC2 GNAT1 GTF2E2 HAVCR1 HBB HSPA13 ID4 IDH3A IL16 INHBE ITGA2B
ITGA8 ITGB4 KDM4A KRT84 LOXL2 LTBP4 MAP2K2 MEIS3P1 MEST MT1G MTMR7 NBR1 NCR3 NEU2 NOX4 NPM1 NPR1 NPR2 NPY OGFOD1 P2RY14 P2RY2 PDE6G PIGF PKP3
POLD4 PPFIBP2 PPP2R5D PPP6R1 PRKCI PTPN21 QKI RBCK1 RENBP SIGLEC8 SLC25A4 SLCO5A1 SNHG20 SPAG7 SPICE1 SRCAP TALDO1 TANC2 TLE6 TNFAIP8 TNFRSF11B TRIB3 WSB1 XK

Down-regulated or lower (129):
- MYL9 (myosin light chain 9)
- AGTR2 (angiotensin II receptor type 2)
- FGFR2 (fibroblast growth factor receptor 2)
- C9 (complement C9)
- CAMKK2 (calcium/calmodulin dependent protein kinase kinase 2)
- ARRB2 (arrestin beta 2)
- EAF2 (ELL associated factor 2)
- APOC4 (apolipoprotein C4)
- QTMAN (queuosine-tRNA mannosyltransferase)
- RBM15B (RNA binding motif protein 15B)
- DLK2 (delta like non-canonical Notch ligand 2)
- COL8A1 (collagen type VIII alpha 1 chain)
- DNAJC9 (DnaJ heat shock protein family (Hsp40) member C9)
- EFCAB14 (EF-hand calcium binding domain 14)
- EIF1 (eukaryotic translation initiation factor 1)
- SLC25A46 (solute carrier family 25 member 46)
- SPTAN1 (spectrin alpha, non-erythrocytic 1)
- HCG4 (HLA complex group 4)
- ARHGAP25 (Rho GTPase activating protein 25)
- CSTF1 (cleavage stimulation factor subunit 1)
- BTC (betacellulin)
- TUBB6 (tubulin beta 6 class V)
- BRD3 (bromodomain containing 3)
- TIMM17B (translocase of inner mitochondrial membrane 17B)
- FN1 (fibronectin 1)
- CDK2 (cyclin dependent kinase 2)
- FBXW4P1 (F-box and WD repeat domain containing 4 pseudogene 1)
- ANKRD36BP2 (ankyrin repeat domain 36B pseudogene 2)
- PRKACA (protein kinase cAMP-activated catalytic subunit alpha)
- ASGR1 (asialoglycoprotein receptor 1)
- RFX5 (regulatory factor X5)
- CTNND1 (catenin delta 1)
- CDHR5 (cadherin related family member 5)
- ESS2 (ess-2 spliceosome associated protein)
- FASTK (Fas activated serine/threonine kinase)
- C19orf53 (chromosome 19 open reading frame 53)
- ANXA11 (annexin A11)
- HAND2 (heart and neural crest derivatives expressed 2)
- EVPL (envoplakin)
- CHCHD7 (coiled-coil-helix-coiled-coil-helix domain containing 7)
- HOXB6 (homeobox B6)
- FADS2 (fatty acid desaturase 2)
- HEG1 (heart development protein with EGF like domains 1)
- MNAT1 (MNAT1 component of CDK activating kinase)
- CR2 (complement C3d receptor 2)
- EXOC7 (exocyst complex component 7)
- DKK3 (dickkopf Wnt signaling pathway inhibitor 3)
- HGF (hepatocyte growth factor)
- CFLAR (CASP8 and FADD like apoptosis regulator)
- CADM4 (cell adhesion molecule 4)
- RAB27A (RAB27A, member RAS oncogene family)
- FBN1 (fibrillin 1)
- PVRIG (PVR related immunoglobulin domain containing)
- CALM1 (calmodulin 1)
- FBXO11 (F-box protein 11)
- ERN2 (endoplasmic reticulum to nucleus signaling 2)
- EMC9 (ER membrane protein complex subunit 9)
- TPD52L2 (TPD52 like 2)
- ILRUN (inflammation and lipid regulator with UBA-like and NBR1-like domains)
- CHRNA6 (cholinergic receptor nicotinic alpha 6 subunit)
- HECW1 (HECT, C2 and WW domain containing E3 ubiquitin protein ligase 1)
- TMEM259 (transmembrane protein 259)
- ZMYM2 (zinc finger MYM-type containing 2)
- CNOT6 (CCR4-NOT transcription complex subunit 6)
- ASH1L (ASH1 like histone lysine methyltransferase)
- ADGRE5 (adhesion G protein-coupled receptor E5)
- ACSL5 (acyl-CoA synthetase long chain family member 5)
- FETUB (fetuin B)
- CSPG5 (chondroitin sulfate proteoglycan 5)
- PSMD2 (proteasome 26S subunit ubiquitin receptor, non-ATPase 2)
- C1GALT1 (core 1 synthase, glycoprotein-N-acetylgalactosamine 3-beta-galactosyltransferase 1)
- CEACAM7 (CEA cell adhesion molecule 7)
- BARX2 (BARX homeobox 2)
- CCDC88A (coiled-coil and HOOK domain protein 88A)
- RPL39L (ribosomal protein L39 like)
- ETNK2 (ethanolamine kinase 2)
- EML3 (EMAP like 3)
- ETS2 (ETS proto-oncogene 2, transcription factor)
- CRIPT (CXXC repeat containing interactor of PDZ3 domain)
- COL6A1 (collagen type VI alpha 1 chain)
- DSG2 (desmoglein 2)
- JMJD6 (jumonji domain containing 6, arginine demethylase and lysine hydroxylase)
- CASP3 (caspase 3)
- GLOD4 (glyoxalase domain containing 4)
- SHB (SH2 domain containing adaptor protein B)
- GOLPH3L (golgi phosphoprotein 3 like)
- CPNE1 (copine 1)
- ASIC3 (acid sensing ion channel subunit 3)
- CAPN2 (calpain 2)
- PAK6 (p21 (RAC1) activated kinase 6)
- GPR161 (G protein-coupled receptor 161)
- BRCA2 (BRCA2 DNA repair associated)
- SRC (SRC proto-oncogene, non-receptor tyrosine kinase)
- ARHGAP35 (Rho GTPase activating protein 35)
- ASGR2 (asialoglycoprotein receptor 2)
- CNOT4 (CCR4-NOT transcription complex subunit 4)
- C8A (complement C8 alpha chain)
- DIAPH1 (diaphanous related formin 1)
- SMNDC1 (survival motor neuron domain containing 1)
- CROCC (ciliary rootlet coiled-coil, rootletin)
- JADE2 (jade family PHD finger 2)
- DDX5 (DEAD-box helicase 5)
- CNPY2 (canopy FGF signaling regulator 2)
- ABHD2 (abhydrolase domain containing 2, acylglycerol lipase)
- ATP6V0C (ATPase H+ transporting V0 subunit c)
- DOK4 (docking protein 4)
- HFE (homeostatic iron regulator)
- ABCF1 (ATP binding cassette subfamily F member 1)
- CREBL2 (cAMP responsive element binding protein like 2)
- DKFZP547G183
- EEF1D (eukaryotic translation elongation factor 1 delta)
- ATP6V0A2 (ATPase H+ transporting V0 subunit a2)
- MBNL2 (muscleblind like splicing regulator 2)
- CRK (CRK proto-oncogene, adaptor protein)
- ALDH4A1 (aldehyde dehydrogenase 4 family member A1)
- NIBAN1 (niban apoptosis regulator 1)
- HILPDA (hypoxia inducible lipid droplet associated)
- ICA1 (islet cell autoantigen 1)
- UBE3B (ubiquitin protein ligase E3B)
- DFFA (DNA fragmentation factor subunit alpha)
- SCAND1 (SCAN domain containing 1)
- SNCA (synuclein alpha)
- CCDC40 (coiled-coil domain 40 molecular ruler complex subunit)
- YJU2 (YJU2 splicing factor homolog)
- CHD9 (chromodomain helicase DNA binding protein 9)
- CASP2 (caspase 2)
- CSNK2A2 (casein kinase 2 alpha 2)
- CPA4 (carboxypeptidase A4)
- GRB14 (growth factor receptor bound protein 14)
